Organism: Homo sapiens
Source: Harmonizome dataset Carcinogenome Chemical Perturbation Carcinogenicity Signatures
Set type: small molecule perturbation
Association: gene-small molecule perturbation associations by differential expression of gene following small molecule perturbation
Measurement: gene expression by L1000 assay

Increased expression (29):
CDPF1, LCN2, CNPY3, PPARG, NR3C1, INPP1, CCNA1, IER3, KIFBP, DDB2, INTS3, ABHD6, CGRRF1, PARP2, SNAP25, TUBB6, MAP7, ACOT9, GPATCH8, POLD4, RPS6KA1, TBP, SSBP2, DRAP1, CTNNAL1,
CARMIL1, SDHB, SHOC2, ADAT1

Decreased expression (30):
- ZW10 (zw10 kinetochore protein)
- CCNB1 (cyclin B1)
- HERPUD1 (homocysteine inducible ER protein with ubiquitin like domain 1)
- SLC7A5 (solute carrier family 7 member 5)
- ADI1 (acireductone dioxygenase 1)
- CD320 (CD320 molecule)
- TENT4A (terminal nucleotidyltransferase 4A)
- RPS4Y1 (ribosomal protein S4 Y-linked 1)
- LDHD (lactate dehydrogenase D)
- FGFR4 (fibroblast growth factor receptor 4)
- KDM3A (lysine demethylase 3A)
- HMGCR (3-hydroxy-3-methylglutaryl-CoA reductase)
- IARS2 (isoleucyl-tRNA synthetase 2, mitochondrial)
- PPP2R5E (protein phosphatase 2 regulatory subunit B'epsilon)
- PKIG (cAMP-dependent protein kinase inhibitor gamma)
- GDPD5 (glycerophosphodiester phosphodiesterase domain containing 5)
- EGF (epidermal growth factor)
- TNFRSF21 (TNF receptor superfamily member 21)
- TLR4 (toll like receptor 4)
- SLC35B1 (solute carrier family 35 member B1)
- ALDOC (aldolase, fructose-bisphosphate C)
- CRELD2 (CRELD disulfide isomerase 2)
- ANKRD10 (ankyrin repeat domain 10)
- DERA (deoxyribose-phosphate aldolase)
- PRCP (prolylcarboxypeptidase)
- FHL2 (four and a half LIM domains 2)
- DENND2D (DENN domain containing 2D)
- STAT1 (signal transducer and activator of transcription 1)
- ICE1 (interactor of little elongation complex ELL subunit 1)
- CCNB2 (cyclin B2)

Gene list: CRCGN013_HEPG2_24H:I17
1,4-dimethyl-5h-pyrido[4,3-b]indol-3-amine acetate 1.29 um perturbation at 24 h in HEPG2 (Carcinogenome)
